Gene set: Berbamine (dihydrochloride)_MIA PaCa-2
Species: Homo sapiens
Database: Harmonizome dataset Tahoe Therapeutics Tahoe 100M Perturbation Atlas
Description: Berbamine (dihydrochloride) perturbation in MIA PaCa-2 cell line (Tahoe Therapeutics)
Set type: drug perturbation
Association: gene-drug perturbation associations by differential expression of gene following drug perturbation
Measurement: gene expression by RNA-seq

Increased expression (100):
- HSP90AB1 (heat shock protein 90 alpha family class B member 1)
- GPRC5A (G protein-coupled receptor class C group 5 member A)
- GBE1 (1,4-alpha-glucan branching enzyme 1)
- PABPC1 (poly(A) binding protein cytoplasmic 1)
- HSP90B1 (heat shock protein 90 beta family member 1)
- PCBP2 (poly(rC) binding protein 2)
- HSP90AA1 (heat shock protein 90 alpha family class A member 1)
- PIAS2 (protein inhibitor of activated STAT 2)
- PTMA (prothymosin alpha)
- ENO1 (enolase 1)
- DLG1 (discs large MAGUK scaffold protein 1)
- MYOF (myoferlin)
- SMG1 (SMG1 nonsense mediated mRNA decay associated PI3K related kinase)
- FNIP1 (folliculin interacting protein 1)
- KCNMA1 (potassium calcium-activated channel subfamily M alpha 1)
- ENO2 (enolase 2)
- PKM (pyruvate kinase M1/2)
- YEATS2 (YEATS domain containing 2)
- PTPRF (protein tyrosine phosphatase receptor type F)
- EEF2 (eukaryotic translation elongation factor 2)
- XPO1 (exportin 1)
- AGAP1 (ArfGAP with GTPase domain, ankyrin repeat and PH domain 1)
- GNPDA1 (glucosamine-6-phosphate deaminase 1)
- TANC2 (tetratricopeptide repeat, ankyrin repeat and coiled-coil containing 2)
- ESYT2 (extended synaptotagmin 2)
- FMNL2 (formin like 2)
- POTEF (POTE ankyrin domain family member F)
- P4HA1 (prolyl 4-hydroxylase subunit alpha 1)
- BNIP3L (BCL2 interacting protein 3 like)
- ZNF292 (zinc finger protein 292)
- EXOC4 (exocyst complex component 4)
- KMT2C (lysine methyltransferase 2C)
- DOCK11 (dedicator of cytokinesis 11)
- PDIA3 (protein disulfide isomerase family A member 3)
- CDK19 (cyclin dependent kinase 19)
- P4HB (prolyl 4-hydroxylase subunit beta)
- ERO1A (endoplasmic reticulum oxidoreductase 1 alpha)
- KTN1 (kinectin 1)
- HNRNPA2B1 (heterogeneous nuclear ribonucleoprotein A2/B1)
- ATXN2 (ataxin 2)
- CADM2 (cell adhesion molecule 2)
- CENPF (centromere protein F)
- FNDC3B (fibronectin type III domain containing 3B)
- UACA (uveal autoantigen with coiled-coil domains and ankyrin repeats)
- MLLT10 (MLLT10 histone lysine methyltransferase DOT1L cofactor)
- SRGAP1 (SLIT-ROBO Rho GTPase activating protein 1)
- ZDHHC14 (zDHHC palmitoyltransferase 14)
- BIRC6 (baculoviral IAP repeat containing 6)
- DPYD (dihydropyrimidine dehydrogenase)
- TIMP2 (TIMP metallopeptidase inhibitor 2)
- HELZ (helicase with zinc finger)
- EGFR (epidermal growth factor receptor)
- WASF2 (WASP family member 2)
- CD109 (CD109 molecule)
- PRELID2 (PRELI domain containing 2)
- MSN (moesin)
- KDM4C (lysine demethylase 4C)
- EFNA5 (ephrin A5)
- ANKRD11 (ankyrin repeat domain 11)
- SET (SET nuclear proto-oncogene)
- GOLGA4 (golgin A4)
- TRA2A (transformer 2 alpha homolog)
- PTPRJ (protein tyrosine phosphatase receptor type J)
- CSMD3 (CUB and Sushi multiple domains 3)
- MCL1 (MCL1 apoptosis regulator, BCL2 family member)
- ZNF148 (zinc finger protein 148)
- PDIA6 (protein disulfide isomerase family A member 6)
- MAP4 (microtubule associated protein 4)
- MBNL2 (muscleblind like splicing regulator 2)
- NDRG1 (N-myc downstream regulated 1)
- PFKFB4 (6-phosphofructo-2-kinase/fructose-2,6-biphosphatase 4)
- RPL3 (ribosomal protein L3)
- FXR1 (FMR1 autosomal homolog 1)
- AKAP9 (A-kinase anchoring protein 9)
- TSC22D1 (TSC22 domain family member 1)
- DYNC1H1 (dynein cytoplasmic 1 heavy chain 1)
- ADAM10 (ADAM metallopeptidase domain 10)
- RBPJ (recombination signal binding protein for immunoglobulin kappa J region)
- TPM3 (tropomyosin 3)
- PLEC (plectin)
- HNRNPU (heterogeneous nuclear ribonucleoprotein U)
- DNAJC5 (DnaJ heat shock protein family (Hsp40) member C5)
- TOP2A (DNA topoisomerase II alpha)
- PLK2 (polo like kinase 2)
- KDM2A (lysine demethylase 2A)
- DENND1A (DENN domain containing 1A)
- BCLAF1 (BCL2 associated transcription factor 1)
- OGT (O-linked N-acetylglucosamine (GlcNAc) transferase)
- SRSF11 (serine and arginine rich splicing factor 11)
- EPB41 (erythrocyte membrane protein band 4.1)
- IBTK (inhibitor of Bruton tyrosine kinase)
- PTK2 (protein tyrosine kinase 2)
- AMBRA1 (autophagy and beclin 1 regulator 1)
- ANKRD12 (ankyrin repeat domain 12)
- YWHAG (tyrosine 3-monooxygenase/tryptophan 5-monooxygenase activation protein gamma)
- MYO10 (myosin X)
- SETD5 (SET domain containing 5)
- TNS3 (tensin 3)
- SYNCRIP (synaptotagmin binding cytoplasmic RNA interacting protein)
- ARHGAP12 (Rho GTPase activating protein 12)

Decreased expression (100):
- GAPDH (glyceraldehyde-3-phosphate dehydrogenase)
- TM4SF1 (transmembrane 4 L six family member 1)
- MT2A (metallothionein 2A)
- TXNRD1 (thioredoxin reductase 1)
- TP63 (tumor protein p63)
- WARS1 (tryptophanyl-tRNA synthetase 1)
- TMSB10 (thymosin beta 10)
- HSPA5 (heat shock protein family A (Hsp70) member 5)
- CD44 (CD44 molecule (IN blood group))
- SMURF2 (SMAD specific E3 ubiquitin protein ligase 2)
- WWTR1 (WW domain containing transcription regulator 1)
- TPT1 (tumor protein, translationally-controlled 1)
- RIGI (RNA sensor RIG-I)
- MT1X (metallothionein 1X)
- ZBTB38 (zinc finger and BTB domain containing 38)
- SERPINB9 (serpin family B member 9)
- PHLDB2 (pleckstrin homology like domain family B member 2)
- TFPI (tissue factor pathway inhibitor)
- ASAP1 (ArfGAP with SH3 domain, ankyrin repeat and PH domain 1)
- ACTG1 (actin gamma 1)
- PSD3 (pleckstrin and Sec7 domain containing 3)
- KLF6 (KLF transcription factor 6)
- FTH1 (ferritin heavy chain 1)
- STAT1 (signal transducer and activator of transcription 1)
- IFIH1 (interferon induced with helicase C domain 1)
- BIRC3 (baculoviral IAP repeat containing 3)
- MT1E (metallothionein 1E)
- EGR1 (early growth response 1)
- AHNAK (AHNAK nucleoprotein)
- GCLM (glutamate-cysteine ligase modifier subunit)
- SLC4A7 (solute carrier family 4 member 7)
- PARP14 (poly(ADP-ribose) polymerase family member 14)
- NT5E (5'-nucleotidase ecto)
- CXCL8 (C-X-C motif chemokine ligand 8)
- PLSCR1 (phospholipid scramblase 1)
- RGS4 (regulator of G protein signaling 4)
- ARHGAP5 (Rho GTPase activating protein 5)
- SP100 (SP100 nuclear body protein)
- EMP1 (epithelial membrane protein 1)
- RPS6KA3 (ribosomal protein S6 kinase A3)
- RUNX1 (RUNX family transcription factor 1)
- RPL12 (ribosomal protein L12)
- CFLAR (CASP8 and FADD like apoptosis regulator)
- SPRY4 (sprouty RTK signaling antagonist 4)
- ITGB1 (integrin subunit beta 1)
- LOC112694756 (uncharaterized LOC112694756)
- HLA-B (major histocompatibility complex, class I, B)
- BCAR3 (BCAR3 adaptor protein, NSP family member)
- DNTTIP1 (deoxynucleotidyltransferase terminal interacting protein 1)
- OSMR (oncostatin M receptor)
- TMEM41B (transmembrane protein 41B)
- YBX3 (Y-box binding protein 3)
- BMERB1 (bMERB domain containing 1)
- EREG (epiregulin)
- ZNF217 (zinc finger protein 217)
- ZEB1 (zinc finger E-box binding homeobox 1)
- NPAS2 (neuronal PAS domain protein 2)
- PARP4 (poly(ADP-ribose) polymerase family member 4)
- HPCAL1 (hippocalcin like 1)
- BIRC2 (baculoviral IAP repeat containing 2)
- USP12 (ubiquitin specific peptidase 12)
- NFE2L2 (NFE2 like bZIP transcription factor 2)
- SGMS2 (sphingomyelin synthase 2)
- RAB27B (RAB27B, member RAS oncogene family)
- MYL12A (myosin light chain 12A)
- PDE10A (phosphodiesterase 10A)
- B4GALT5 (beta-1,4-galactosyltransferase 5)
- PTPN12 (protein tyrosine phosphatase non-receptor type 12)
- FBXO11 (F-box protein 11)
- JUN (Jun proto-oncogene, AP-1 transcription factor subunit)
- CAPN2 (calpain 2)
- ZMYND8 (zinc finger MYND-type containing 8)
- ERCC1 (ERCC excision repair 1, endonuclease non-catalytic subunit)
- SPRED2 (sprouty related EVH1 domain containing 2)
- FERMT1 (FERM domain containing kindlin 1)
- IFIT3 (interferon induced protein with tetratricopeptide repeats 3)
- ARF1 (ARF GTPase 1)
- RASSF8 (Ras association domain family member 8)
- SDC4 (syndecan 4)
- RPL4 (ribosomal protein L4)
- LOC102724023 (glutamine amidotransferase class 1 domain containing 3B)
- DDX5 (DEAD-box helicase 5)
- MB21D2 (Mab-21 domain containing 2)
- EIF4A1 (eukaryotic translation initiation factor 4A1)
- GNB1 (G protein subunit beta 1)
- SLC20A1 (solute carrier family 20 member 1)
- RPL38 (ribosomal protein L38)
- RPLP1 (ribosomal protein lateral stalk subunit P1)
- KPNA4 (karyopherin subunit alpha 4)
- VMP1 (vacuole membrane protein 1)
- SOD2 (superoxide dismutase 2)
- BZW1 (basic leucine zipper and W2 domains 1)
- SRGN (serglycin)
- ZNF267 (zinc finger protein 267)
- BRAF (B-Raf proto-oncogene, serine/threonine kinase)
- SERPINE1 (serpin family E member 1)
- SENP5 (SUMO specific peptidase 5)
- NFKB1 (nuclear factor kappa B subunit 1)
- AGPAT3 (1-acylglycerol-3-phosphate O-acyltransferase 3)
- HIF1A (hypoxia inducible factor 1 subunit alpha)
